CPC015 A375 6H-scriptaid-10.0
Homo sapiens, Enrichr library LINCS L1000 Chem Pert

Set type: genes differentially expressed after treatment with a drug or compound
Resource: https://clue.io/

Up-regulated or higher (165):
AKR1C2 FOXC2 HADHA PMP22 ETV2 ENSA NRG1 NAXD MCOLN1 NR0B2 ZNF512B CYP2D6 CACNA1D CRH CCND2 ATP6V0A2 NR2F6 ZNF492 DPM2 GNB5 NT5C RETREG2 NABP2 KBTBD11 CACNB2
BAP1 TEF EMG1 PEG3 CYP11A1 DYRK1A GLI2 NPTN ACOX1 GINS3 CASQ2 KHDRBS3 MELK ALDH7A1 DST SLC11A2 HSPH1 CREBL2 DSG2 PRY C6orf62 ABR MARS1 TCP11L1 AURKA
C1QA ANXA11 ELK1 COCH JMJD7 APEH ABI2 PRAMEF11 ITPK1 CTNNA1 ITSN1 KAZN CAPRIN1 AIRIM NPAS1 ATXN2L CEP68 APOF RRAGA PRSS53 DAPK1 DDX42 PTPRC APOOL COPS7B
CLCN7 COPS8 CCNA2 PROM1 PMPCA COL18A1 EPS8L1 KAT7 NR0B1 IMPDH1 MRPL24 ADCY1 NPY CLU TAF9B BLTP2 PRCP CCDC144A DMTN CDKL3 GADD45A BZW1 APOE TGFB2 CYP27A1
GHR CALCRL ARSD DNAH3 GNAQ RGS9 ADCYAP1 CCND1 CRISP1 PNLIPRP2 LDAH APBA1 MIA2 ADAMTS8 C1QB H2AX SYNRG DHRS12 ZNF432 SHTN1 TGM2 ZNF586 GOLGA1 EXOG STUM
ARHGAP28 NOLC1 GTF2H3 NPRL3 EPS8 DSN1 GP6 TBC1D9B TAF7L CCNA1 ITGB3 CDKN2A CDS2 DICER1 CCKBR GNG5 PATJ IGHM PTK2B PLPBP PAGR1 GNAI3 GRK6 ST3GAL6 FBXO24
DDX52 KIF18B APOA1 CHRDL1 PLS1 FERMT2 BRD3OS CFH BNIP3 POU3F2 CCL8 C11orf71 CA12 RARB NPBWR2

Down-regulated or lower (138):
CYP3A4, GDI2, GFER, IL4R, TMCO1, AKT3, CADM4, VPS72, ERAP1, CACNG2, AKAP8, JPT2, CYFIP2, AGK, SH3BP5, B3GALT1, DDX3X, FPGT, HOXA10, STAT5B, ATP5PO, GATA3, BAHCC1, RPAP1, ARHGAP44,
BABAM2, ATXN7L1, RPN1, HBB, BOP1, HROB, HS3ST1, CASP3, CROCCP2, CASP6, DDX11, KHDC4, CLCA1, FXYD6, PRKAR1B, DAXX, GPR137, LPGAT1, METTL4, CCN2, TNPO2, ACYP2, FOXO1, RUVBL1, FKBP4,
ARID5B, ATP6V1C1, CDC14A, JMJD6, CEP43, BBIP1, MAPKAPK2, CACNA1C, ACSBG1, SESN1, ALX4, NUS1P3, H3C8, HMG20B, DMAC2L, TFDP1, DKK3, POP4, PRR15L, CD6, BRAP, KCND3, BHLHE40, CDV3, RECK,
GAPDH, NRAS, TMEM258, FERMT2, KCNA6, NOC2L, CYP2A7P1, JADE2, METRN, FBN1, RAC2, AHI1, PTPN1, ACTR2, HRC, HSPB1, PSMB10, GAA, GNPDA1, UTP25, AKR1C1, ARHGAP33, CGGBP1, TCERG1, ADSL,
HAO1, SHB, ASGR1, BLVRA, ERG28, TUBB6, FGA, CLN3, CALB2, FHL2, C2, DNAJC4, FOXG1, RFX5, LYRM1, ARL3, AASDHPPT, EHBP1, NR1H2, ESRRG, ARHGAP25, CLDN7, PCM1, ADRA2A, ARHGAP28,
CSPG5, ARF1, CDK5RAP3, CISD1, FDFT1, ALX3, CBS, LOC100170939, EXOSC4, YME1L1, AGER, CDHR5, HLA-DRA
